WDR87
Homo sapiens, Harmonizome dataset LINCS L1000 CMAP CRISPR Knockout Consensus Signatures

WD repeat domain 87.  (NCBI Entrez Gene Database, 83889)

Link: https://ncbi.nlm.nih.gov/gene/83889
Set type: gene perturbation
Association: gene-gene associations by differential expression of gene A following perturbation of gene B
Measurement: gene expression by L1000 assay

Increased expression (250):
BST2, CLU, IFIT1, OAS1, IFI6, ISG15, MDK, KRT23, PLSCR1, IFI44L, IFITM2, STAT1, DLK1, ANXA3, DHRS2, SCGB2A1, IFRD2, GSTM3, IFIT3, AK4, IFITM1, NRIP3, IFITM3, IFI44, OXTR,
TM4SF1, AMIGO2, SYNGR3, MX1, PEG3, PUF60, SPATS2L, IFI27, F3, PTK2, SPON1, OAS2, PHLDA1, IFI35, CLEC7A, GRAMD2B, CHST15, LCN2, APOBEC3A, CD59, HOXB2, MSRB2, TYMP, IL15, TATDN2,
RAB11FIP1, HERC6, MET, CX3CR1, BTK, RBKS, NEFH, RSAD2, HSDL2, MEG3, CXCL10, MT2A, DEFB1, MYOF, CFB, HIGD1A, WFDC2, EGR3, HCP5, RALB, APOBEC3B, PIP, ACKR3, JPT1, MRPS16,
FUT8, MUC16, SERPINB1, CFH, AMH, CXCL8, TRIM22, TRIM16, KDELR3, KLK11, ANXA1, UBE2L6, TSPAN8, AKR1C2, SRPX2, NAB1, SLPI, PGAM1, NDFIP1, HSPA6, GOLT1B, LGALS3BP, EGR2, DHDDS, LSM1,
MB, CYBA, CEL, PLP1, HSPA1A, SST, SKP1, LGALS13, MDFIC, ASH2L, RTP4, ASPH, MYO1C, TNFSF10, PFKFB3, CD52, PRDX4, MEIS1, TPBG, CLDN10, INHBB, ZIC1, SERPINA1, PHLDA2, DDX11,
DMD, ADI1, PPBP, TNFRSF10B, BSPRY, LTF, UPK1B, UBE2E3, SLC2A3, TCN1, AK1, SLC15A2, PMP2, AP1S2, FAS, BCL2A1, EVI2A, MCTP1, GBP1, FBN2, BASP1, SLC22A4, KYNU, TSPAN5, AGT,
SGCE, IFI16, SPRR3, EIF5A, ACOT9, S100A10, GMPR, STOM, RCAN1, TES, PHF11, RFK, QKI, GPR37, BIN1, AREG, TADA2A, SLC39A4, TNFRSF12A, EAPP, EIF4A3, HLA-F, DACT1, IFT25, DDX60,
PRDX1, MX2, CCR5, PSCA, TMEM165, APOL6, SERPINE2, CDA, ENO1, MME, CPM, SELENOT, RIGI, TRAM1, TREM1, ADGRE1, ALDH1A1, SMCO4, MNDA, GAS1, CD86, TRIP6, DHRS9, NID2, CHMP2B,
PLBD1, CKS2, TUBB3, NME5, CDKN1A, COMMD3, DFFA, MAT2B, KLK7, PLXNC1, ZNF185, GCA, TMPRSS4, ADM, LPAR1, CGA, LRRC17, TSPAN3, CAPZA2, CEMIP, UBE2A, RAB5A, VNN2, MAP3K8, PER3,
LAPTM4B, HERC5, PFN2, PLPP2, HLTF, CBX1, PJA1, KRT10, SLC7A11, SLC2A1, KLK6, TUBB4B, PRB1, OLR1, FABP5, ADK, HDDC2, SAR1B, FGL2, FCGR2A, ELOVL2, PLIN3, BIN2, YPEL5, POLB

Decreased expression (249):
NFATC3, GAPDH, CTNND1, MAOA, AQP3, HOXC6, NELL2, A2M, CXCL14, FABP1, JCHAIN, MGP, TIMP3, DDIT3, AEBP1, TPSAB1, SLC6A8, GPNMB, RAPSN, CHP1, LSM5, FRZB, ADGRF5, SELENBP1, GLOD4,
DEGS1, RETREG1, KIF14, SMARCC2, BCHE, DENND1B, NDNF, IGFBP5, TOX3, TSPAN7, RFTN1, NVL, ARID1A, DKFZP586I1420, LMO3, PRKACB, GNA11, C1orf115, XIC, SFTPB, CEACAM6, NR2F2, EMILIN1, GSE1, PRTN3,
HGF, FCN3, UGT2B17, LIMCH1, VEGFA, UBE2S, SFTPC, PLEKHA1, SLC3A1, BRD4, SLC6A15, BGN, RBM34, CALD1, TRPM4, OLFM4, TMSB15A, CEACAM7, SFTPA2, SFTPD, HOXC10, PIEZO1, RAPGEF5, SH3YL1, NDRG1,
PRAME, SLIT2, ST6GAL1, ARNT2, SHC1, PCDH9, WIF1, LRP5, PRKCB, TBX3, DMBT1, KRT20, CES1, EFNA1, ITM2C, VPS51, FGB, TRIB3, KBTBD11, ALDH1A2, IPO13, FASN, IL13RA2, BRD2, ZW10,
INAVA, PID1, PARM1, MT1M, CNN3, GRB7, TPD52, ZNF22, ARG2, ACAT2, TOPORS, PRSS12, NDC80, DOCK4, IGFBP2, SATB2, POLR1D, SLC25A1, GRWD1, SCGB2A2, GPA33, PNMA8A, TMEM204, POSTN, SERINC5,
CPB1, SH3BGRL, SPOCK2, MYH11, PNKP, FLNA, ITGA8, TACC2, CCN2, SF3A2, FEZ1, THAP12, PLPP1, LOC283683, SPINK1, LUM, NUMA1, CAMKK2, PTPRO, CD93, KDELR1, CLIC4, APBA2, DNMT3A, ZNF580,
CREB3L2, ZNF124, CCL19, ZNF551, HPCAL1, PTPN13, RASA4, PRUNE2, MAZ, MCOLN1, RPRD2, PRR15L, ZNF12, NOTCH1, TIE1, ITGA6, TSC2, ESRP2, NEO1, HAUS6, ALDH1B1, ZNF281, CNOT3, PCSK1, KRT81,
ELANE, STARD7, CEP68, CDK13, HGS, ADH1B, ENGASE, CELF1, STX3, HSD11B2, SFRP1, ESF1, HSD17B6, HIRA, PRKD2, ADARB1, APOD, VIPR1, KIF23, TMEM176B, SCAF4, MS4A1, ITGA4, ALDH4A1, RABEP2,
PRPF8, INSM1, CHN1, CDC42EP3, ASPN, DNAJA3, FKBP4, FBXL14, PKP1, LRPPRC, CHD4, SOSTDC1, TRIM28, CCDC47, EPHX2, QPCT, COL6A2, NOTCH3, AP2A2, MPHOSPH9, GNPTAB, SLC27A3, NPIPA1, PRELP, ANKRD10,
PKD1P1, MTUS1, EMCN, HMBOX1, JUP, POLG2, AOC3, CLK2, P4HB, TGM2, LPCAT1, FBXO28, PMP22, RAD51AP1, MMP9, GCG, CA4, USP7, ABCA3, FHL1, MMP1, KLK3, H2BC12, CEP70
